Brucella suis (strain 1330)_mouse_macrophage cells_GDS4432_microbe:157
Mus musculus, Enrichr library Microbe Perturbations from GEO

Study: GDS4432
Set type: genes differentially expressed after infection
Resource: http://www.ncbi.nlm.nih.gov/geo/

Up-regulated or higher (304):
2200002J24Rik, 2610028L16Rik, Selenoh, Mir99ahg, 2900034C19Rik, C9orf72, 4733401D01Rik, Meikin, 4930444F02Rik, 4930500H12Rik, 4930507A01Rik, Tmem269, 4932432N04Rik, 4933404K13Rik, 4933436E23Rik, 5330425B07Rik, 9230104K21Rik, A130004G11Rik, A530030E21Rik, A830010M09Rik, AA511254, AA986695, Acot9, Adam33, Adat2,
Adm, Ahcy, Aifm1, Akr1c19, Ankef1, Ap1ar, Ap4b1, Apba3, Apoa4, Aprt, Armc10, Arrdc2, Asic5, Atosb, Atp1b3, Atp6v1e1, AU015791, AU045094, B230303A05Rik, B4galt7, B930068K11Rik, Bax, BC018473, BC025446, BC031181,
BC094435, Bcar3, Bdkrb2, Bex2, Bloc1s1, Btnl10, Zfp607b, C1qtnf12, C2cd5, C8a, Capn10, Casq2, Cbx4, Ccdc97, Ccm2, Ccnd1, Ccrl2, Cct6b, Cd160, Cd69, Cd83, Cdc42se1, Cdkn1b, Cdkn1c, Ces2g,
Chrna5, Chrnb2, Clec4g, Clxn, Cnksr2, Col11a2, Creg1, Csmd2, Cul4a, Cyba, Cyc1, Cyp24a1, Cyp4f39, D2Ertd112e, D2Wsu107e, Daglb, Dcpp1, Dcun1d2, Dcx, Ddx1, Ddx3y, Dhx32, Dhx40, Dimt1, Dipk2b,
Dusp16, Dvl1, Dysf, Eef1a2, Ehd3, Eif1b, Eif3c, Eif3h, Elovl7, Emp1, Erbb4, Esrp1, Evc, Exoc6, Fabp1, Fabp6, Fam222b, Fance, Farsa, Fau, Fhl1, Flot2, Fosl2, Fpgt, Frem1,
Ftcd, Fut2b, Fxr2, Galr2, Gbp2b, Gid4, Gimap6, Gltp, Gm10392, Gm10421, Gm10700, Gm20611, Iqschfp, Gm2381, GM3601, Gm4274, Golm1, Gpr101, Gtf2f1, Hacd3, Hao2, Hfe, Hgs, Hmgb1, Hmgb3,
Hycc1, Ier2, Ifna5, Impa1, Insyn2b, Itln1, Jade3, Kcnb1, Khdrbs3, Kif1c, Kis2, Kitl, Krt84, Krtap19-9b, Lamb3, Ldoc1, Lratd1, Lrrc8c, Lsm1, Lsm14b, Lztr1, Maged1, Map1a, Mcub, Meis2,
Mfng, Mgst1, Mlst8, Mpo, Msgn1, Msl3l2, Muc17, Myl2, Mzb1, Naa60, Nadk, Nags, Nanp, Nap1l3, Napa, Ndufa2, Nemf, Nifk, Nmral1, Oit3, Olr1, Ormdl1, Pam16, Parp2, Pcsk7,
Perp, Pgbd5, Phf8, Pigq, Pin1, Pkm, Plekha2, Plekha6, Plin3, Pln, Pmpca, Podxl, Polr1h, Prelp, Prl3d1, Prl8a2, Prpf38b, Prps1l1, Prps2, Psmc1, Psmc3ip, Psrc1, Ptcd2, Qprt, Rangap1,
Rcor2, Rfx7, Rhcg, Rnaset2b, Rnf115, Ror1, Rpl28, Rps6ka6, Rrp36, Sall4, Scn9a, Scrn2, Sdf2, Sec23a, Serpinb6c, Serpinf2, Sf3b1, Sh3bgrl3, Six6, Slain1, Slc18a3, Slc25a44, Slc26a2, Slc35g3, Slc37a1,
Slc7a15, Slco1c1, Slco6b1, Slfn8, Slitrk2, Smim7, Smpdl3b, Snord123, Snx5, Spin1, Spock1, Spryd4, Sptb, Srrt, Ssx2ip, St8sia2, Stambp, Stip1, Stmn2, Strn4, Stx2, Stx4a, Sult1b1, Tagap1, Tbl1x,
Tbx6, Tcl1b4, Terb1, Tgoln1, Th, Them7, Tifa, Tjp1, Tmc1, Tmem234, Tmprss5, Tpbg, Tpbpb, Tra2b, Traf1, Trmt112, Tubb2a-ps2, Vdac3, Vgll4, Vti1a, Wfikkn2, Wnt8b, Xk, Xpnpep2, Ywhah,
Zc3h11a, Zcchc10, Zfp7, Zfp418

Down-regulated or lower (296):
1700001G17Rik, 2810404M03Rik, 2900046D03Rik, 2900073C17Rik, 4930428O21Rik, Rlig1, 4930540E01Rik, 4930556N09Rik, 4933415A04Rik, 5730410E19RIK, 6430501K19Rik, S100a7l2, 9230110I02Rik, A130006I12Rik, A230072C01Rik, A230083N12Rik, A430005L14Rik, A730056A06Rik, AA645497, Abca1, Abhd11, Abi1, Ace, Acer2, Adamts19,
Adcy4, Alpk3, Ammecr1, Ankle1, Apbb1, Arfgef1, Arhgap36, Arhgef25, Arhgef40, Arl8b, Arnt2, Arpc1a, Asf1b, Atp6v0e, AU021895, AW061096, AW556556, B9d1, BC065403, Bmp2, Bok, Brd2, Brms1l, Mir9-2hg, C130079B09Rik,
C2, C3, C77190, C79240, Ca3, Camk1, Camta2, Caskin2, Ccl9, Ccnk, Ccr1l1, Cct7, Cct8, Cdh11, Cdk3, Cenpc1, Cenpn, Cenpt, Ces4a, Chchd2, Chn1, Ciao2a, Cic, Clnkos, Clstn1,
Cog4, Cwh43, Cyb5r4, Cyp4a14, D630004N19Rik, D930002L09Rik, Dazap2, Ddit4l, Ddx20, Ddx55, Dera, Dkk3, Dlc1, Dnajb12, Dr1, Dxo, E130107B13Rik, E230016M11Rik, Edem2, Ednrb, Emc4, Esyt2, Eva1c, Tmem19, Fahd2a,
Fam193b, Fam217b, Fam50b, Fhl2, Foxd2, Foxf1, Fzd7, Gabarapl2, Galc, Gm13238, Rpl37rt, Zfp469, Gm5547, Gm9706, Gmfb, Gng3, Gpn3, Gpr155, Gripap1, Gstp1, Gstt2, H2-Ea, Hap1, Hdac3, Hdac5,
Hmces, Hnmt, Hnrnpa0, Idi1, Ino80, Irf7, Kcnk12, Klb, Klrb1c, Krtap5-3, Lgals6, Litaf, Lmo7, Lrfn4, Lrrc2, Lrrc4, Lsm12, Lsm7, Mageh1, Manea, Map2k1, Map7d1, Mc2r, Med31, Mep1a,
Mesp2, Mettl1, Mfsd6l, Mid1ip1, Mid2, Mknk2, Mkrn2, Morc1, Mrpl57, Mrps18b, Ms4a15, Ms4a4c, Mtif2, Myog, Myrip, Nabp2, Nagk, Nap1l2, Nat8f2, Ndufa8, Ndufa9, Niban2, Nop53, Nsmaf, Nufip2,
P2rx7, Pabpc5, Panx1, Paqr4, Pard6g, Pars2, Pate4, Pcdh19, Pcdhb6, Pdia3, Pdyn, Pgls, Pja1, Pkia, Pkp3, Pla2g4c, Plcz1, Plekhm1, Plekhm3, Polr2a, Popdc3, Ppfibp1, Ppm1g, Ppme1, Prkn,
Prph, Prr9, Psph, Ptbp2, Rab1b, Rasa3, Rasl11b, Rfc3, Rhbdd2, Rhox5, Ric8a, Riok3, Rmdn3, Rnase2b, Rnf34, Rnpc3, Rpl35a, Rps4x, Rps6ka2, Rras2, Rrp1, Sack1f, Samd9l, Samt3, Sap30l,
Sbk1, Scarb1, Sec61g, Sell, Senp1, Senp6, Serpinb12, Serpinb1a, Shisa2, Shisa7, Shq1, Skic2, Slamf9, Slc22a8, Slc2a4, Slc4a5, Slc9a1, Smpd2, Smpdl3a, Snn, Snx3, Srgn, Srp54a, St6gal1, Stk10,
Stk31, Strn3, Sugct, Svep1, Syne2, Synpr, Syt5, Taco1os, Tal2, Tent2, Thsd7b, Tinag, Tlnrd1, Tmem147, Tmem181a, Tmem236, Tmem39a, Tnfsf10, Tpst2, Tsen54, Fam98a, Ttc5, Ttyh3, Tubgcp3, Ubl3,
Uchl3, Uox, Usp21, Usp29, Usp38, Utp15, Utp3, Uvssa, Vcam1, Vmn1r48, Vmn1r49, Vmn2r129, Vps33b, Vstm5, Wdr53, Xylb, Yipf7, Zbtb40, Zcchc24, Zdhhc22, Zfp719
